Set: CPC003 HA1E 24H-cgs 12066b-10.0
Species: Homo sapiens
Database: Enrichr library LINCS L1000 Chem Pert
Set type: genes differentially expressed after treatment with a drug or compound
Resource: https://clue.io/

Up-regulated or higher (52):
TEDC2, NAXD, IFT122, NR3C1, AOX1, CA12, NPM1, AHCYL2, IL6ST, TALDO1, DCAF6, IL1R1, CWH43, MAPRE3, PUS7L, GRM4, CLASP2, ADCY9, GAS2, CDK2, AGL, NOTCH1, CHRDL1, CACYBP, DNAJC9,
GPRASP3, GRWD1, LOC644450, MIS18A, CBFA2T2, CLTA, CLEC16A, ZWINT, BAX, DSG2, TANC2, GMNN, IGFBP1, KCNMA1, FZD9, IGF1R, LOX, CLPX, CLCNKB, HTR3A, CDS2, APEH, EDA, NPM3, ARHGAP28,
DTL, ZNF329

Down-regulated or lower (35):
- CETN2 (centrin 2)
- CADM1 (cell adhesion molecule 1)
- MELK (maternal embryonic leucine zipper kinase)
- APOOL (apolipoprotein O like)
- EHMT1 (euchromatic histone lysine methyltransferase 1)
- ACTL7B (actin like 7B)
- CTBS (chitobiase)
- SPDL1 (spindle apparatus coiled-coil protein 1)
- ATP2A3 (ATPase sarcoplasmic/endoplasmic reticulum Ca2+ transporting 3)
- CARMIL1 (capping protein regulator and myosin 1 linker 1)
- PDE4DIP (phosphodiesterase 4D interacting protein)
- XBP1 (X-box binding protein 1)
- EPS8L2 (EPS8 signaling adaptor L2)
- EPB41L2 (erythrocyte membrane protein band 4.1 like 2)
- ACTL8 (actin like 8)
- HNRNPA3 (heterogeneous nuclear ribonucleoprotein A3)
- GPR137 (G protein-coupled receptor 137)
- AP3D1 (adaptor related protein complex 3 subunit delta 1)
- BCL10 (BCL10 immune signaling adaptor)
- NTRK2 (neurotrophic receptor tyrosine kinase 2)
- NCK2 (NCK adaptor protein 2)
- ARID5B (AT-rich interaction domain 5B)
- CDK19 (cyclin dependent kinase 19)
- EIF3M (eukaryotic translation initiation factor 3 subunit M)
- ACKR1 (atypical chemokine receptor 1 (Duffy blood group))
- CLN8 (CLN8 transmembrane ER and ERGIC protein)
- B4GALT1 (beta-1,4-galactosyltransferase 1)
- DDX6 (DEAD-box helicase 6)
- CCL5 (C-C motif chemokine ligand 5)
- JUN (Jun proto-oncogene, AP-1 transcription factor subunit)
- CEP131 (centrosomal protein 131)
- CEP170 (centrosomal protein 170)
- PTPN1 (protein tyrosine phosphatase non-receptor type 1)
- KCTD5 (potassium channel tetramerization domain containing 5)
- SH3BP5 (SH3 domain binding protein 5)
